Organism: Homo sapiens
Source: Harmonizome dataset LINCS L1000 CMAP Chemical Perturbation Consensus Signatures
Set type: small molecule perturbation
Association: gene-small molecule associations by differential expression of gene following small molecule perturbation
Measurement: gene expression by L1000 assay

Increased expression (156):
DR1, RAB9A, CDK7, TFB2M, PPM1A, CLDND1, ZBTB1, ARGLU1, PTPRC, KCNK1, DCTN6, STK17A, MOXD1, BNIP3L, ATG14, NCK1, ZNF12, GLRX, RABGGTB, CFI, CSGALNACT2, DCPH1, UTP11, IL33, TMED5,
PSMA3, DERL1, MYLIP, ZNF267, GRB10, TNFRSF10B, PNN, SSH1, ITGA4, SH2B3, TYMS, TXNRD1, LRRC37A3, PDK1, SMNDC1, DMTF1, CLK4, SLC16A4, BTN2A1, DYNLT3, LRP12, BTN2A2, PAIP1, ATXN7, RPL23AP32,
MCM2, MATN2, BACH1, GNAI3, SELENOF, EMC2, DDX5, YES1, ACTR10, MOB4, EPS8, BHLHE40, WIPI1, GSPT2, KHDC4, PELO, THBS2, CTSK, SECISBP2, CTSC, RPS6KA3, OSMR, CHRDL1, SLBP, TJP1,
RNF4, LONP2, ANKRD10, CLINT1, ZNF224, CREB5, GEM, PDCD10, MEX3C, TM2D1, MCUB, EBLN2, PSMD12, ZFYVE26, MYC, PNRC1, CNIH1, DOK5, ETV5, RBMS1, PTPRE, FCGR2A, COX6C, SLCO2B1, RAD21,
ME1, PCMTD2, CEP15, ANXA7, JMJD1C, CDYL, PPP1R16B, MYO6, FZD6, SLC25A5, SDHD, FCGR2B, RSRP1, WWTR1, LAMA2, SEMA3A, PLAT, POLR2B, WRN, COXFA4, SPRY1, GTF2B, ZZZ3, GGNBP2, AP5M1,
ADAMTS9, FNBP4, SP2, RBM5, SQLE, USP6NL, ARHGEF6, EDEM1, CAPN7, HIPK1, SEC24D, RAPGEF2, MAP2K1, TRAF1, SF3B1, CNIH4, DHX15, ATP6V1C1, CDK17, ACAD8, PLAU, WASHC5, WASF3, VPS13C, EDRF1,
FASTKD3, SEL1L, GUCY1B1, CPOX, IFI16, RORA

Decreased expression (367):
KIF5C MBD3 PDS5B ZBTB48 EEF1A2 GPS1 NCAPH2 TSSC4 SLC25A10 HIRIP3 LRP3 LYPD3 NSMF ABCB8 SPOUT1 NELFB THOP1 CLIC3 ZFP36L1 MED16 ETV2 RNF121 SFMBT1 HGH1 MAN1B1
ATAD3A INTS1 RNPEPL1 FAAP100 TTLL12 NTN1 KIF22 TBL3 PCYT2 TBC1D22A HSPBP1 PPP2R3B TXNRD2 FBXL15 SNX17 LMF2 PRMT7 STOML1 RAB11B RHBDD3 ANAPC2 CFAP410 PNPLA6 PPP6R2 RNF25
SGF29 PRDM16 TAB1 SCAMP4 CCDC85B PITX1 ZNHIT2 AARSD1 ARFRP1 MEGF6 DYRK1B SCNN1D GHRH TOM1 MRPL28 TMEM121 VAX2 FKBP8 MAD1L1 PODXL2 RECQL4 WNT4 TAOK2 ZDHHC24 C1orf159
KRT36 SURF2 USP5 TOLLIP SYMPK PDLIM7 TYMP B3GAT3 POLR2E ERI3 PEX16 MRPL12 MGAT1 POLD1 FBXL8 NAP1L4 QTRT1 BTBD2 NOC2L HIF1AN RAC3 CHRND DGKZ VARS1 PIDD1
NUDT18 TMEM127 DNAJC4 PGLS RPS9 VPS51 PRPF19 PPP4C NPAS1 PIGQ SLC25A22 DISC1 SARS2 PPDPF EHMT2 TPRA1 ZNF785 CPTP CDKL5 DAPK3 NCLN RANGAP1 TUBGCP2 CLPB ENDOG
ARHGDIA CDT1 PLPPR3 ZNF771 RRP7A KPTN PYCR3 AP4M1 SNTA1 ROGDI IGLL1 WDR18 DDX56 TXN2 HEMK1 NAA80 OAZ3 ABCC8 POLE EIF3G GADD45G CCL25 CNNM3 XAB2 PAK4
NTHL1 MARK2 PMVK FASTKD4 PACS2 SIPA1 PIN1P1 AURKAIP1 BCL7C ARMC6 MAPK4 MTG1 ADCY2 SGTA COLGALT1 MLST8 CEBPA POLA2 DPM2 SSNA1 TRMT2A RRP9 FAM53B NKX2-8 MPST
PTPRT PTPA CCDC92 GNB2 SLC2A8 FBXL6 CCDC134 ETFB MTA2 MAZ SLC16A6 ERCC2 YIPF2 H1-10 SLC25A11 SDHAF1 JMJD4 ARPC4 ABHD8 CREB3 ELMO3 TAGLN ARL6IP4 FLNA MMP17
ABCA7 PRDM8 GUCY2D PFKL S100A5 ERAL1 PPAN FPGS RHBDL1 PLEKHA6 AP3S2 DTNB ZNF787 SLC2A4RG WNT3 PRKAR1B MCRS1 TSR2 SMPD2 LFNG TLX3 BRMS1 PGPEP1 ARF5 NTN3
CCHCR1 G6PC3 ANTKMT OGFR NOC4L LRRC3 IRF2BP1 UBE2M PPP1R37 DNASE1 FURIN H2AC14 NKX3-2 EDN2 SOX1 GFER ASPSCR1 UBXN6 GPR37L1 TOR3A ZC3H3 REXO5 EHBP1L1 DDX49 PITX3
GPAA1 MUSK GRTP1 MPDU1 ADGRB2 FOXB1 ADISSP CDK10 B4GALT2 REX1BD BSPRY GCAT SNRPA MRM1 GRIN2D GALK1 CRIP2 LMAN2L MED22 EGFL7 SNN SELENOW NRBP1 IRGC PRMT1
SLC16A3 SLC25A1 NUDT1 TREM1 DGKQ POR KCTD15 JAG2 ZBTB17 BANF1 LRCH4 DOHH ISOC2 TOP3B GNG4 DHX34 B4GALT7 ABCD1 CABP2 XRCC3 PKMYT1 MAP3K10 PTTG2 FLAD1 SH3BP2
GNRH2 SLC29A3 GSTM1 SHH PRR7 SMG6 RNF126 FES NADK UQCRC1 SBF1 TECTA CAPN10 RNF2 BORCS8 TELO2 AVPR1A S1PR4 PELP1 MCAT NACAD CENPO CARS2 POMC CTSD
ZDHHC8BP TMED3 HRAS SMARCB1 YKT6 BAIAP2 CA5BP1 PARN AP2M1 GPR173 TBKBP1 CACNA1H COQ4 TRMU CLUH ZNF358 STK11 PKN1 PCIF1 BOP1 DUS1L LMO1 ARHGEF4 SUSD4 TEF
DEAF1 WDR62 VEGFB LHX5 GPR135 LYPLA2 CENPBD2P JPH2 SNAPC4 BORCS6 NCS1 MAP4K2 UTS2 H2AC13 RXFP3 FKBP10 ZNF668

Gene list: BRD-A47428621
